LIME1
Homo sapiens, Harmonizome dataset CM4AI KOLF21J CRISPRi Gene Perturbation Atlas

Lck interacting transmembrane adaptor 1. This gene encodes a transmembrane adaptor protein that links the T and B-cell receptor stimulation to downstream signaling pathways via its association with the Src family kinases Lck and Lyn, respectively. Alternative splicing of this gene results in multiple transcript variants. [provided by RefSeq, Mar 2015] (NCBI Entrez Gene Database, 54923)

Set type: gene perturbation
Association: gene-gene perturbation associations by differential expression of gene A following perturbation of gene B
Measurement: gene expression by RNA-seq

Increased expression (210):
LHX5, RNF222, DUSP29, PLAAT2, CLEC7A, WDR64, MFAP4, MEIG1, CD226, BATF, ABCC11, ARL14EPL, NTN5, TACR2, CACNA1A, ERVV-2, DRC7, MSX1, DRC5, SPMAP2L, LITAFD, CATSPER3, LOC124906010, LGR5, SLC22A9,
UTP14A, M1AP, PAX3, GJB4, IL5RA, NDST4, CXCL14, TEX13A, PRICKLE4, SIX6, HPR, PSAPL1, LIX1, ARHGAP36, MUC22, NPIPA8, LONRF3, DLL4, DRGX, TCP11, C8orf74, LACTBL1, GPR22, GPR21, TNFSF18,
CCL3L3, GRIA2, SLC30A2, APOA2, SFTPB, RASSF6, LRIT2, TBX4, LRATD2, DERPC, ANGPTL8, H3-5, H2BC1, DEFB108B, RAX2, BNC1, GASK1B, JAML, PNMA6F, FAM237A, TMA7B, H4C11, SPMAP1, SMIM43, TEX13D,
VXN, OR2T8, POM121L2, MS4A5, CSF3, LGSN, GPR85, SAA4, NR0B1, GJD2, FAM186A, NDP, PRDM7, SMLR1, ABCC12, ASB9, SRPK3, C10orf53, UGT2B7, GATA1, OR7D2, TEX53, KCNJ15, CCDC154, CCL22,
DNAJB13, CSF2RB, CHFR, TCEA3, C18orf63, DKK4, GSTT2B, TSPAN32, PRSS54, FGF17, CHRM4, MAGEA9B, POTEJ, NUTM2A, ACKR1, STMND1, WDFY4, TBC1D28, PRSS2, DEFB107B, PCP2, PTPN22, C8G, DEFA5, LHX2,
PSG9, QRFP, CCNI2, OR13G1, LGALS12, UTS2B, IL19, LCN9, TAS2R50, ERICH6B, APOC4, FIBIN, CYP21A2, CCDC179, OR52K1, MS4A2, PCDHGA2, MAGEC3, ADRA1A, ZNF32, BPIFC, SLX1A, MMP10, STAP2, CRYBA1,
IL33, GPR179, NR4A3, TPRX1, EIF2S1, IDNK, CHRDL2, SLC10A5, FAM9C, LRRC74A, SPACA7, RERGL, HAMP, RTP3, CD84, MMP13, MC2R, CLCNKB, SP5, FBLL1, CRIP1, GAPDHS, ITGB3BP, RANBP10, GOLGA8K,
CEL, ACOT11, BOLA2B, LANCL2, MRAP2, C5AR1, ZBTB20, ITPRIPL1, TOP2B, ZFAND4, NRTN, BLM, RAD23A, ARL5A, MRPL17, KCNAB1, KDM1A, STEAP1B, NNAT, CLDN2, ITGA5, AK4, RAB34, RPS27, SNRPB,
TPP1, CASP8, LASP1NB, METTL23, GINM1, NDUFA9, NOTCH3, TMEM59L, GCNA, GAA

Decreased expression (85):
- CALHM2 (calcium homeostasis modulator family member 2)
- RAB11A (RAB11A, member RAS oncogene family)
- SLC22A13 (solute carrier family 22 member 13)
- FAM81B (family with sequence similarity 81 member B)
- R3HDML (R3H domain containing like)
- C17orf78 (chromosome 17 open reading frame 78)
- VIT (vitrin)
- MFNG (MFNG O-fucosylpeptide 3-beta-N-acetylglucosaminyltransferase)
- ABCA12 (ATP binding cassette subfamily A member 12)
- ARR3 (arrestin 3)
- ITK (IL2 inducible T cell kinase)
- ISM2 (isthmin 2)
- ITIH6 (inter-alpha-trypsin inhibitor heavy chain family member 6)
- GRHL3 (grainyhead like transcription factor 3)
- BTC (betacellulin)
- PTH2 (parathyroid hormone 2)
- PAX5 (paired box 5)
- RP1L1 (RP1 like 1)
- UBA7 (ubiquitin like modifier activating enzyme 7)
- MOGAT3 (monoacylglycerol O-acyltransferase 3)
- F2 (coagulation factor II, thrombin)
- ATP8B4 (ATPase phospholipid transporting 8B4 (putative))
- STOML1 (stomatin like 1)
- FNDC1 (fibronectin type III domain containing 1)
- CABCOCO1 (ciliary associated calcium binding coiled-coil 1)
- OR4D1 (olfactory receptor family 4 subfamily D member 1)
- KIF5C (kinesin family member 5C)
- SLC38A8 (solute carrier family 38 member 8)
- RELT (RELT TNF receptor)
- HAL (histidine ammonia-lyase)
- EPHA10 (EPH receptor A10)
- CSDC2 (cold shock domain containing C2)
- C7orf57 (chromosome 7 open reading frame 57)
- HUS1B (HUS1 checkpoint clamp component B)
- BRSK1 (BR serine/threonine kinase 1)
- PIH1D2 (PIH1 domain containing 2)
- LECT2 (leukocyte cell derived chemotaxin 2)
- GOLGA8H (golgin A8 family member H)
- GPRASP3 (G protein-coupled receptor associated sorting protein family member 3)
- IFT46 (intraflagellar transport 46)
- SLC38A9 (solute carrier family 38 member 9)
- A4GALT (alpha 1,4-galactosyltransferase (P1PK blood group))
- CD38 (CD38 molecule)
- RAB42 (RAB42, member RAS oncogene family)
- DDX5 (DEAD-box helicase 5)
- GABARAPL1 (GABA type A receptor associated protein like 1)
- THAP5 (THAP domain containing 5)
- PRCP (prolylcarboxypeptidase)
- PROM2 (prominin 2)
- LAIR1 (leukocyte associated immunoglobulin like receptor 1)
- BBS5 (Bardet-Biedl syndrome 5)
- USP47 (ubiquitin specific peptidase 47)
- SLC16A5 (solute carrier family 16 member 5)
- H3C1 (H3 clustered histone 1)
- KY (kyphoscoliosis peptidase)
- USH2A (usherin)
- RSPH1 (radial spoke head component 1)
- SYN1 (synapsin I)
- WNT5A (Wnt family member 5A)
- ABCC5 (ATP binding cassette subfamily C member 5)
- RNF121 (ring finger protein 121)
- RASA4 (RAS p21 protein activator 4)
- PLAC8L1 (PLAC8 like 1)
- ZNF266 (zinc finger protein 266)
- SHANK1 (SH3 and multiple ankyrin repeat domains 1)
- DAAM1 (dishevelled associated activator of morphogenesis 1)
- TCTN2 (tectonic family member 2)
- CCDC92 (coiled-coil domain containing 92)
- ALAS2 (5'-aminolevulinate synthase 2)
- NCAN (neurocan)
- SSB (small RNA binding exonuclease protection factor La)
- RPS6KB2 (ribosomal protein S6 kinase B2)
- CD72 (CD72 molecule)
- B4GALNT4 (beta-1,4-N-acetyl-galactosaminyltransferase 4)
- COLGALT2 (collagen beta(1-O)galactosyltransferase 2)
- HK1 (hexokinase 1)
- EIF5A2 (eukaryotic translation initiation factor 5A2)
- CCN1 (cellular communication network factor 1)
- RAMP2 (receptor activity modifying protein 2)
- TOB1 (transducer of ERBB2, 1)
- ZNF573 (zinc finger protein 573)
- LSM5 (LSM5 homolog, U6 small nuclear RNA and mRNA degradation associated)
- SIK3 (SIK family kinase 3)
- BCDIN3D (BCDIN3 domain containing RNA methyltransferase)
- H2BC18 (H2B clustered histone 18)
